Organism: Homo sapiens
Source: Harmonizome dataset CM4AI KOLF21J CRISPRi Gene Perturbation Atlas
Set type: gene perturbation
Association: gene-gene perturbation associations by differential expression of gene A following perturbation of gene B
Measurement: gene expression by RNA-seq

Increased expression (179):
HLA-DOB OR2A12 LOXL4 FZD1 AGXT2 PPP1R14D NIPAL4 C9orf152 BMX THSD1 TMEM212 ZAP70 GASK1B FGF9 MS4A4E ARSF DNAJC5B FABP1 AKR1C2 IGFL3 CARD18 SLC5A9 RXFP2 GPR55 FGL1
DGAT2L6 TAS2R13 C8orf74 POLQ TNS4 TAS2R10 OR2J3 TMEM71 CYP4F12 SLC9C2 DIRAS2 CEP295NL DMRTC1B SLC25A41 AFM PGBDF OR2B11 NAPSA VCX2 CEACAM8 TBC1D30 ROPN1B GBP2 HAO1 PNMA8B
TCIM CCDC198 JAML DIPK1C NFILZ H3C11 H3C3 H2BC12L REELD1 ERLN TMPRSS3 IQCF1 COL19A1 OR5H2 TMEM95 C4orf17 MAGEB3 TRIM60 NXPE1 TNFRSF17 OR8D4 CYP3A4 ARNT SLC12A6 SAMD11
LY6K OR52E6 CPNE8-AS1 VWA3B NOG IGF1 FAM135A SIDT1 TP53AIP1 PPP1R14C DYTN OR3A1 ALOX5AP EPO GFRAL GSTA3 EDN2 CATIP GP2 C16orf78 SEC14L3 WFDC9 RNASE11 KLHL41 KLF3
PATE4 F11 KIAA1210 GLOD5 CYSLTR1 ARR3 LST1 FITM1 DMRTC1 TM4SF19 RGS4 NLRP4 FXYD3 GJC2 NR2F1 PRSS22 PMCH KRTAP5-2 FAM9B GOLGA8R CASQ2 SLN CYP2D6 TMEM86A BCAS1
PIK3R6 OR5B2 LHX5 ATP6V0D2 AKR7A3 TEX35 GCGR TDRD3 LOC124904542 ICAM4 VN1R1 LARS1 MED11 DNAL1 RPE MIP TTF1 CYP26C1 HBEGF TMEM9B NPIPB4 NOTO SHISA6 DENND1C CRYBA4
DCTD BRD8 FPR2 EPHA4 SYNGR2 CCND2 MNS1 CCDC57 INTS2 PGBD1 EGFR MTPN SYDE1 PML ZNF367 TUBA1A LYPD6 CASTOR2 FSTL5 MMP21 H2BC12 DCAF4L1 SLC66A3 LRRC75A TMED6
TLNRD1 PGAP1 CLSTN1 FRA10AC1

Decreased expression (100):
- HIGD1C (HIG1 hypoxia inducible domain family member 1C)
- URM1 (ubiquitin related modifier 1)
- STAB1 (stabilin 1)
- FAM186A (family with sequence similarity 186 member A)
- KCNJ10 (potassium inwardly rectifying channel subfamily J member 10)
- ACTG2 (actin gamma 2, smooth muscle)
- GRM2 (glutamate metabotropic receptor 2)
- KCNH4 (potassium voltage-gated channel subfamily H member 4)
- ZNF75A (zinc finger protein 75A)
- BAIAP3 (BAI1 associated protein 3)
- PYGM (glycogen phosphorylase, muscle associated)
- SLC30A6 (solute carrier family 30 member 6)
- SERTM1 (serine rich and transmembrane domain containing 1)
- HFM1 (helicase for meiosis 1)
- PLA2G10 (phospholipase A2 group X)
- SNAP91 (synaptosome associated protein 91)
- CCNQ (cyclin Q)
- LPIN3 (lipin 3)
- RYK (receptor like tyrosine kinase)
- CD99 (CD99 molecule (Xg blood group))
- ARG1 (arginase 1)
- IZUMO4 (IZUMO family member 4)
- CFAP157 (cilia and flagella associated protein 157)
- SPDEF (SAM pointed domain containing ETS transcription factor)
- RNF227 (ring finger protein 227)
- CELF6 (CUGBP Elav-like family member 6)
- DHRS9 (dehydrogenase/reductase 9)
- RHCG (Rh family C glycoprotein)
- SPAG8 (sperm associated antigen 8)
- SLC6A3 (solute carrier family 6 member 3)
- H3C13 (H3 clustered histone 13)
- SP6 (Sp6 transcription factor)
- VCX (variable charge X-linked)
- GNAT3 (G protein subunit alpha transducin 3)
- RNF113B (ring finger protein 113B)
- FAM167B (family with sequence similarity 167 member B)
- CMTM2 (CKLF like MARVEL transmembrane domain containing 2)
- LRRN4 (leucine rich repeat neuronal 4)
- SP100 (SP100 nuclear body protein)
- MYADML2 (myeloid associated differentiation marker like 2)
- SLC6A17 (solute carrier family 6 member 17)
- TRADD (TNFRSF1A associated via death domain)
- APOC2 (apolipoprotein C2)
- KRTAP13-4 (keratin associated protein 13-4)
- CCNI2 (cyclin I family member 2)
- NT5C1B (5'-nucleotidase, cytosolic IB)
- EEF1A1 (eukaryotic translation elongation factor 1 alpha 1)
- CLPSL2 (colipase like 2)
- HDAC6 (histone deacetylase 6)
- CNTN5 (contactin 5)
- DUSP10 (dual specificity phosphatase 10)
- OXCT2 (3-oxoacid CoA-transferase 2)
- FNDC7 (fibronectin type III domain containing 7)
- PARP16 (poly(ADP-ribose) polymerase family member 16)
- MSRA (methionine sulfoxide reductase A)
- ATF2 (activating transcription factor 2)
- LAMA2 (laminin subunit alpha 2)
- FAM131B (family with sequence similarity 131 member B)
- CRBN (cereblon)
- KDM5B (lysine demethylase 5B)
- ATG4A (autophagy related 4A cysteine peptidase)
- UTP4 (UTP4 small subunit processome component)
- GDPGP1 (GDP-D-glucose phosphorylase 1)
- PARVG (parvin gamma)
- P2RY2 (purinergic receptor P2Y2)
- CES3 (carboxylesterase 3)
- TM2D3 (TM2 domain containing 3)
- AKNAD1 (AKNA domain containing 1)
- TMC3 (transmembrane channel like 3)
- PROKR1 (prokineticin receptor 1)
- TRPM2 (transient receptor potential cation channel subfamily M member 2)
- TAF5L (TATA-box binding protein associated factor 5 like)
- HSF5 (heat shock transcription factor 5)
- C6orf89 (chromosome 6 open reading frame 89)
- RUBCN (rubicon autophagy regulator)
- CRIPT (CXXC repeat containing interactor of PDZ3 domain)
- SFXN5 (sideroflexin 5)
- ALG8 (ALG8 alpha-1,3-glucosyltransferase)
- PPM1N (protein phosphatase, Mg2+/Mn2+ dependent 1N (putative))
- ABCC2 (ATP binding cassette subfamily C member 2)
- DSCAM (DS cell adhesion molecule)
- RHOF (ras homolog family member F, filopodia associated)
- EFNA1 (ephrin A1)
- TNPO2 (transportin 2)
- HSPA8 (heat shock protein family A (Hsp70) member 8)
- CDT1 (chromatin licensing and DNA replication factor 1)
- CCR10 (C-C motif chemokine receptor 10)
- FAM24B (family with sequence similarity 24 member B)
- LRP10 (LDL receptor related protein 10)
- CDH3 (cadherin 3)
- RPRM (reprimo, TP53 dependent G2 arrest mediator homolog)
- FRMD4B (FERM domain containing 4B)
- OR2A7 (olfactory receptor family 2 subfamily A member 7)
- CEP97 (centrosomal protein 97)
- ZC3H8 (zinc finger CCCH-type containing 8)
- FAM174B (family with sequence similarity 174 member B)
- BTBD3 (BTB domain containing 3)
- ZBTB42 (zinc finger and BTB domain containing 42)
- PAPPA (pappalysin 1)
- TSPAN14 (tetraspanin 14)

Gene list: PEG3
paternally expressed 3. In human, ZIM2 and PEG3 are treated as two distinct genes though they share multiple 5' exons and a common promoter and both genes are paternally expressed (PMID:15203203). Alternative splicing events connect their shared 5' exons either with the remaining 4 exons unique to ZIM2, or with the remaining 2 exons unique to PEG3. In contrast, in other mammals ZIM2 does not undergo imprinting and, in mouse, cow, and likely other mammals as well, the ZIM2 and PEG3 genes do not share exons. Human PEG3 protein belongs to the Kruppel C2H2-type zinc finger protein family. PEG3 may play a role in cell proliferation and p53-mediated apoptosis. PEG3 has also shown tumor suppressor activity and tumorigenesis in glioma and ovarian cells. Alternative splicing of this PEG3 gene results in multiple transcript variants encoding distinct isoforms. [provided by RefSeq, Sep 2009] (NCBI Entrez Gene Database, 5178)
